Organism: Homo sapiens
Source: Enrichr library LINCS L1000 Chem Pert
Set type: genes differentially expressed after treatment with a drug or compound
Resource: https://clue.io/

Up-regulated or higher (104):
- AKAP13 (A-kinase anchoring protein 13)
- ALG12 (ALG12 alpha-1,6-mannosyltransferase)
- APOE (apolipoprotein E)
- ARHGAP25 (Rho GTPase activating protein 25)
- ARHGAP28 (Rho GTPase activating protein 28)
- ARIH1 (ariadne RBR E3 ubiquitin protein ligase 1)
- ASMT (acetylserotonin O-methyltransferase)
- ASRGL1 (asparaginase and isoaspartyl peptidase 1)
- BAZ2A (bromodomain adjacent to zinc finger domain 2A)
- BID (BH3 interacting domain death agonist)
- BIN3-IT1 (BIN3 intronic transcript 1)
- BMP10 (bone morphogenetic protein 10)
- BOP1 (BOP1 ribosomal biogenesis factor)
- C1orf35 (chromosome 1 open reading frame 35)
- C2CD5 (C2 calcium dependent domain containing 5)
- C5 (complement C5)
- CACNG4 (calcium voltage-gated channel auxiliary subunit gamma 4)
- CARMIL1 (capping protein regulator and myosin 1 linker 1)
- CCDC22 (CCC complex scaffolding subunit CCDC22)
- CCKBR (cholecystokinin B receptor)
- CCL25 (C-C motif chemokine ligand 25)
- CCL5 (C-C motif chemokine ligand 5)
- CCND1 (cyclin D1)
- CDHR1 (cadherin related family member 1)
- CENPN (centromere protein N)
- CEP83 (centrosomal protein 83)
- CFH (complement factor H)
- CHRNG (cholinergic receptor nicotinic gamma subunit)
- CLDN7 (claudin 7)
- CNMD (chondromodulin)
- COPZ2 (coat protein complex I subunit zeta 2)
- CPN2 (carboxypeptidase N subunit 2)
- CREB1 (cAMP responsive element binding protein 1)
- CRIM1 (cysteine rich transmembrane BMP regulator 1)
- CROCC (ciliary rootlet coiled-coil, rootletin)
- CUL5 (cullin 5)
- DAZAP2 (DAZ associated protein 2)
- DLEC1 (DLEC1 cilia and flagella associated protein)
- DLGAP4 (DLG associated protein 4)
- DNAJC22 (DnaJ heat shock protein family (Hsp40) member C22)
- DR1 (down-regulator of transcription 1)
- EDEM2 (ER degradation enhancing alpha-mannosidase like protein 2)
- EEF1D (eukaryotic translation elongation factor 1 delta)
- EHMT1 (euchromatic histone lysine methyltransferase 1)
- EIF1AX (eukaryotic translation initiation factor 1A X-linked)
- EIF6 (eukaryotic translation initiation factor 6)
- ELAVL1 (ELAV like RNA binding protein 1)
- ERLIN1 (ER lipid raft associated 1)
- ESR1 (estrogen receptor 1)
- EZH2 (enhancer of zeste 2 polycomb repressive complex 2 subunit)
- FAM149B1 (family with sequence similarity 149 member B1)
- FBXL12 (F-box and leucine rich repeat protein 12)
- GABRB3 (gamma-aminobutyric acid type A receptor subunit beta3)
- GATA3 (GATA binding protein 3)
- GLP2R (glucagon like peptide 2 receptor)
- GOLPH3L (golgi phosphoprotein 3 like)
- GPR22 (G protein-coupled receptor 22)
- GREM2 (gremlin 2, DAN family BMP antagonist)
- GYG2 (glycogenin 2)
- GYS1 (glycogen synthase 1)
- GZMA (granzyme A)
- H4C4 (H4 clustered histone 4)
- HCFC2 (host cell factor C2)
- HEMK1 (HemK methyltransferase 1, mitochondrial release factors N(5)-glutamine)
- HNF4G (hepatocyte nuclear factor 4 gamma)
- HSD17B11 (hydroxysteroid 17-beta dehydrogenase 11)
- IGFBP1 (insulin like growth factor binding protein 1)
- IRS4 (insulin receptor substrate 4)
- ITGB1 (integrin subunit beta 1)
- JUN (Jun proto-oncogene, AP-1 transcription factor subunit)
- KDELR2 (KDEL endoplasmic reticulum protein retention receptor 2)
- KIF2C (kinesin family member 2C)
- KIF5C (kinesin family member 5C)
- KLF3-AS1 (KLF3 antisense RNA 1)
- KRT31 (keratin 31)
- LAP3 (leucine aminopeptidase 3)
- MAP2K2 (mitogen-activated protein kinase kinase 2)
- MEIS3P1 (Meis homeobox 3 pseudogene 1)
- MIR9-1HG (MIR9-1 host gene)
- MNAT1 (MNAT1 component of CDK activating kinase)
- MTMR7 (myotubularin related protein 7)
- NCK2 (NCK adaptor protein 2)
- NCR3 (natural cytotoxicity triggering receptor 3)
- NR0B1 (nuclear receptor subfamily 0 group B member 1)
- NR0B2 (nuclear receptor subfamily 0 group B member 2)
- ODAD2 (outer dynein arm docking complex subunit 2)
- PAGR1 (PAXIP1 associated glutamate rich protein 1)
- PCMT1 (protein-L-isoaspartate (D-aspartate) O-methyltransferase)
- PDIA3 (protein disulfide isomerase family A member 3)
- POLG2 (DNA polymerase gamma 2, accessory subunit)
- PTK2B (protein tyrosine kinase 2 beta)
- RAD50 (RAD50 double strand break repair protein)
- RAD51C (RAD51 paralog C)
- RBM6 (RNA binding motif protein 6)
- SLC5A6 (solute carrier family 5 member 6)
- SYNGR3 (synaptogyrin 3)
- TAF4 (TATA-box binding protein associated factor 4)
- TNK2 (tyrosine kinase non receptor 2)
- TRIM13 (tripartite motif containing 13)
- UBE2C (ubiquitin conjugating enzyme E2 C)
- UBQLN2 (ubiquilin 2)
- URI1 (URI1 prefoldin like chaperone)
- ZNF814 (zinc finger protein 814)
- ZWINT (ZW10 interacting kinetochore protein)

Down-regulated or lower (38):
AGK, ALDH18A1, ALDH9A1, ALDOA, BCAR3, BNIP3, CACNA1A, CCNL2, CD55, CDC16, CDC42EP1, CLEC1B, COL4A3, COMT, COPB2, DUSP6, EGFR, FLJ11292, GFPT1, GRIN1, IFT81, KIAA0319L, KIR3DL1, MFNG, MOG,
MTCL1, MTHFD2, NR2E1, P2RY13, PAH, PRKCI, SNX11, ST7, TJAP1, TMEM267, TUBB6, YRDC, ZNF821

Set: CPC006 CORL23 6H-BRD-K43620258-80.0
